PI4KB
Homo sapiens, Harmonizome dataset LINCS L1000 CMAP CRISPR Knockout Consensus Signatures

phosphatidylinositol 4-kinase, catalytic, beta.  (NCBI Entrez Gene Database, 5298)

Link: https://ncbi.nlm.nih.gov/gene/5298
Set type: gene perturbation
Association: gene-gene associations by differential expression of gene A following perturbation of gene B
Measurement: gene expression by L1000 assay

Increased expression (250):
RPS4Y1, HSPA1A, ADIRF, CXCL14, TFPI2, PCNA, BASP1, TM4SF1, AQP3, IGFBP6, LXN, HPGD, PLA2G2A, SORBS1, ADM, BICC1, AGTR1, AKAP12, TMEM45A, TMEM158, CAST, ADAMTS1, ABCG1, ACTG2, AREG,
NETO2, GPM6B, SLC4A4, TNFAIP6, CEMIP, SAT1, HSPB8, KRT23, MGLL, ST3GAL5, PLAAT3, CKAP4, PDZK1IP1, S100P, TNFSF10, SPRR3, PHLDA1, IGFBP4, PRAME, DES, SERPINB5, S100A2, GULP1, TCN1, COL6A2,
CYP4B1, KCNJ15, EEF1A2, ID1, TNNT1, C1R, FKBP11, SPOCK2, PRUNE2, PPP1R3C, NPAS2, ARHGAP29, NNMT, HGF, SERPINB6, TKTL1, KRT14, COL9A3, S100A7, KRT20, LAPTM5, UGDH, TIMP4, PMM2, CXCL6,
COXFA4L2, PRSS3, CXCL5, RXYLT1, GDF15, EML1, RUBCNL, CRCT1, METRN, FOSL2, PPARG, TPM2, PDLIM3, MMD, TGFBI, ELOVL6, MAP4K4, RTN4, SPATS2L, ZNF331, TGFA, TRIM29, TARP, MTCL1, CDH6,
BAG3, C2CD2, NR4A2, SLPI, PTPRD, HSPA6, AMACR, SLC3A1, FKBP10, SLCO4A1, NPTX2, MAP7, TBX2, NAMPT, EGFL6, KLK6, NKX3-1, P4HB, PRKCA, FPR1, MANSC1, PPL, MXRA7, SFN, KLK3,
ADORA2B, CRYAB, TSPO, TMSB15A, CXCR2, DDX21, SLC38A2, DOCK4, DCN, UNG, ADAMTS5, VCL, NEBL, ALDH1A3, PLTP, KLK5, RFNG, PDE4B, TUBA1A, USP22, SCEL, RARRES1, DLD, GCK, XPNPEP1,
PMEPA1, TTN, LUM, FCGR3B, DUSP6, ZNF395, CRYBG1, ZNF264, TBL1XR1, RABAC1, PKM, TGM2, CACNA1D, ACSL1, GFPT2, EPHA2, IL11, MYH11, VCAN, CYTL1, ITGA7, GALNT14, WFDC1, NFIB, SLC27A2,
SDC1, WIPI1, KRT81, CEACAM5, TM9SF3, DACH1, COCH, C5AR1, APOLD1, SEMA5A, S100A12, ODC1, GJA1, CCDC47, KLHL41, ASS1, GABARAPL1, TST, SRPX2, JUNB, CX3CR1, CLPX, AXL, PIN1, SPINK5,
KRT10, CALML3, FCGR2A, PPP3CA, DUSP1, SLC17A3, SRPRB, G6PD, S100A9, P3H4, TMED9, SOX11, SEMA6A, PLBD1, RELB, PLPP1, STK10, RGS2, AK1, ITGA3, ACOX1, TPPP3, SLC7A5, ENPEP, FCGR2B,
IRAK1, PDZRN3, TESC, KLK2, FLNA, SRGN, FGF13, CCND2, MARCHF3, PRR7, SEC14L1, CPA3, FHL1, SLC6A8, NOSIP, MID1, NELL1, SOBP, PSCA, TSPAN6, PWP1, TMPRSS2, TMEM100, MB, HILPDA

Decreased expression (249):
HOXB2, FTH1, HACD3, SUPV3L1, PEG3, ESR1, TFF3, SCGB2A1, XIC, KIF14, GATA3, HOXB6, SERPINA5, BTBD3, CTNND1, EFHD1, BEX1, CCL20, CDC20, APOA1, SCGB1D2, UCP2, OSBPL3, DLK1, ASPM,
PBK, SCGB2A2, VAMP1, SORL1, TES, BAG2, PDHX, ADA, ATF3, CPVL, COL4A5, SLAMF1, DSP, SORD, NVL, C4BPA, RAB29, DEPTOR, CCDC92, IQGAP2, GCH1, CYB5R1, WASHC4, HMGCR, ANXA4,
CCL19, ANO1, GNPAT, HNMT, RPIA, C1orf115, GABRP, ELP1, KRT19, DDR2, SCG5, PNN, RCBTB1, PDIA4, TPD52, STAG3, GBP1, IKBKE, CDCA4, LAMP5, SHTN1, CPS1, LMO2, BARD1, CXCL9,
PARP2, MYB, PEG10, CENPF, ANK2, SRSF6, ZFYVE26, QPRT, AFP, APOA2, CCNG1, LGALS2, DPYD, APOC3, CD40, CCL15, ITGA4, ZDHHC13, SCUBE2, GNAO1, LSS, LY96, CXCL10, APOB, PALLD,
IGF2BP3, LTBP2, CHI3L1, POU2AF1, WSB1, RGL1, UBE2J1, IDI1, SLC25A13, RNPEP, S100A4, INSIG1, IARS2, FABP4, HSPG2, NUP133, PCF11, HTR2B, IRX5, MDK, CMAHP, RNF138, HLA-DOB, ATP7B, CHRNA3,
IRF9, NEK2, SC5D, MPC2, MLPH, FDPS, FUCA1, METTL18, NIT1, GSDME, PLS1, TPR, IL32, VWA8, ABHD4, ADH5, CD48, TXNIP, HSPA8, HOXB5, ENPP1, ZC3HAV1, MTR, PEA15, SKP2,
EVI2A, CD1C, DCAF6, PROM1, CCT3, UBE2Q1, HSD17B6, COL1A2, TYR, GAPDH, DAPK1, MGST3, TRAF5, ALB, TP53BP2, AIM2, RTN3, FLNB, COL8A1, PFKL, CD44, NQO1, GOLGA8A, MREG, CD83,
SCCPDH, AMBP, MMP9, RIMS3, GLIPR1, ME2, TM4SF4, SNHG32, MFNG, AHSG, CKS1B, RAB25, MTX2, TRIB3, EYA2, RAD51C, TOMM20, SLC7A7, ACKR3, SOX17, SMYD2, ZNF281, MSRA, DAAM1, MFF,
ADAM23, CENPE, TENT4A, GATA6, CCL8, PLEKHF2, HPS5, RGS16, SLC16A1, ASCL1, LY75, DENND2B, MAGOH, GPATCH2, WEE1, DHCR7, APIP, TIMM22, ATIC, BTG2, ZCCHC14, NCAPD2, KCTD12, ESD, MUC16,
CLIP3, FMO4, TARDBP, TIMM17A, ITIH2, MAIP1, CNPY3, WIPF1, POLR3C, TMPRSS4, CCNB1, SELL, CLEC2B, BST2, OAT, LPIN1, PFDN4, FLRT2, CLIC2, PRCC, CYP2E1, LYST, MFHAS1, DPF2
